CPC020 MCF7 6H-BRD-K94173926-10.0
Homo sapiens, Enrichr library LINCS L1000 Chem Pert

Set type: genes differentially expressed after treatment with a drug or compound
Resource: https://clue.io/

Up-regulated or higher (42):
- ADAMTS7 (ADAM metallopeptidase with thrombospondin type 1 motif 7)
- ADCY2 (adenylate cyclase 2)
- ADH5 (alcohol dehydrogenase 5 (class III), chi polypeptide)
- AMOT (angiomotin)
- ANGPT2 (angiopoietin 2)
- ASRGL1 (asparaginase and isoaspartyl peptidase 1)
- C2CD5 (C2 calcium dependent domain containing 5)
- C5 (complement C5)
- CACYBP (calcyclin binding protein)
- CDH3 (cadherin 3)
- CEP68 (centrosomal protein 68)
- CHRD (chordin)
- CLU (clusterin)
- COPS8 (COP9 signalosome subunit 8)
- CYP2W1 (cytochrome P450 family 2 subfamily W member 1)
- DECR1 (2,4-dienoyl-CoA reductase 1)
- DICER1 (dicer 1, ribonuclease III)
- DNM1L (dynamin 1L)
- EI24 (EI24 autophagy associated transmembrane protein)
- ENSA (endosulfine alpha)
- FAM149B1 (family with sequence similarity 149 member B1)
- FBXL12 (F-box and leucine rich repeat protein 12)
- GAR1 (GAR1 ribonucleoprotein)
- GRID2 (glutamate ionotropic receptor delta type subunit 2)
- GULP1 (GULP PTB domain containing engulfment adaptor 1)
- HSD17B11 (hydroxysteroid 17-beta dehydrogenase 11)
- IGFBP1 (insulin like growth factor binding protein 1)
- JMJD7 (jumonji domain containing 7)
- KAT7 (lysine acetyltransferase 7)
- KHDRBS3 (KH RNA binding domain containing, signal transduction associated 3)
- MAP2K2 (mitogen-activated protein kinase kinase 2)
- MIA2 (MIA SH3 domain ER export factor 2)
- NCR3 (natural cytotoxicity triggering receptor 3)
- NOTCH1 (notch receptor 1)
- PPFIBP1 (PPFIB scaffold protein 1)
- PRY (PTPN13 like Y-linked)
- RADX (RPA1 related single stranded DNA binding protein, X-linked)
- SMNDC1 (survival motor neuron domain containing 1)
- SNCA (synuclein alpha)
- TAF4 (TATA-box binding protein associated factor 4)
- TRIM13 (tripartite motif containing 13)
- ZKSCAN4 (zinc finger with KRAB and SCAN domains 4)

Down-regulated or lower (13):
- ADRA1A (adrenoceptor alpha 1A)
- ALDH6A1 (aldehyde dehydrogenase 6 family member A1)
- AMBN (ameloblastin)
- BDH2 (3-hydroxybutyrate dehydrogenase 2)
- COLGALT2 (collagen beta(1-O)galactosyltransferase 2)
- CTNNA1 (catenin alpha 1)
- CUL4B (cullin 4B)
- ERBB3 (erb-b2 receptor tyrosine kinase 3)
- GABRR2 (gamma-aminobutyric acid type A receptor subunit rho2)
- ITIH4 (inter-alpha-trypsin inhibitor heavy chain 4)
- PKLR (pyruvate kinase L/R)
- SINHCAF (SIN3-HDAC complex associated factor)
- WASHC3 (WASH complex subunit 3)
